# CPC007 MCF7 6H-ncgc00188535-01-10.0

Organism: Homo sapiens
Source: Enrichr library LINCS L1000 Chem Pert
Set type: genes differentially expressed after treatment with a drug or compound
Resource: https://clue.io/

Up-regulated or higher (82):
ABCA5 ADH5 AFF1 AGK AIMP2 AKR1C2 APEH ARHGAP33 ARHGAP35 ARID5B ASRGL1 ATP13A1 ATP5MJ ATXN1 B9D2 BCKDK C5 C6orf62 CACNA1I CACNG5 CAPN10 CAPRIN2 CARMIL1 CCHCR1 CCL25
CDHR1 CEP68 CHMP1B CLDN7 COPZ2 CXCL9 CYP51A1 DGCR11 DICER1 DNMT3L DYNLL1 EN1 ENSA EPN2 ESR1 FBXL12 FMO2 GDI2 GOLGA2 GUF1 H2AC11 HDC HEMK1 HERC6 HNF4G
HOMER2 HSP90B1 HSPH1 IFNA2 IGFBP1 IGHM INVS JPT2 KRIT1 LOXL1 LYRM1 MCOLN1 MELK MIA2 NALF2 NPEPL1 PKLR PKP3 PRKAR1B PTK2B RBMS1 RNF34 SMYD3 SNX6 SOX11
SSBP2 SYK TBC1D1 TMEM267 UTP14A XPNPEP2 ZNF586

Down-regulated or lower (24):
ACVR1B ALCAM ALDH9A1 ALDOA BRD4 CLEC1B CLIP1 CRYBB1 DOT1L DSP ELK4 GABBR2 GBE1 IL6ST KCNJ12 LINC01565 NPAS2 P2RY2 PIGF PRSS23 PTPRF ZNF821 ZNF83 ZNF862
